# 14d CAF

Organism: Rattus norvegicus
Source: Enrichr library TG GATES 2020
Set type: genes differentially expressed in rat or human cells and tissues after a compound
Resource: https://toxico.nibiohn.go.jp/english/

Genes (221):
Adss1, Afg1l, Akap7, Alkbh1, Anxa1, Anxa8, Apol11a, Por, Arhgap26, Arrdc3, Atosa, Atp2b2, Atrx, Bcat1, Bcl3, Bhlhe40, Bkgd, Btg2, Cacna1f, Castor2, Cbx5, Ccl24, Ccn2, Cd163, Cep170,
Cgn, Chd9, Chek1, Chrm5, Cited2, Colq, Cmya5, Col1a2, Col5a2, COX20B, Cpox, Cry1, Cry2, Crybg2, Csrp1, Cyp1a1, Cyp1a2, Cyp4a8, Cyp8b1, Ddah1, Dipk2a, Dll1, Dock6, Dpysl3, Ednra,
Eif4ebp3, Epha2, Fabp4, Fabp7, Fam204a, Fan1, Fasn, Fbxl17l1, Frmd4b, G0s2, Gas6, Gfra1, Gin1, GM14744, GM20498, Golim4, Golm1, Golt1a, Gpcpd1, Gucy1b1, Helq, Hes1, Hivep1, Hnrnpa2b1, Hnrnpa3,
Hsdl2, Id2, Ier5, Igfbp1, Il1a, Il6r, Inhba, Inhbe, Insig1, Ip6k2, Ipmk, Irak2, Irs3, Itga6, Jun, Kank2, Kcnk5, Kitlg, Klf3, Klf9, Klhl15, Klhl2, Klra22, Leo1, Lgalsl,
LOC100910558, LOC102555377, LOC684841, Loxl2, Lpin1, Lrrc27, Lrtm2, Mak16, Map7, Mdh1, Mga, Mgll, Mid1ip1, Mitd1, Mknk2, Mrps9, Msh3, Mt2, Mtmr7, Mto1, Nat8f5, Ncoa3, Ndnf, Nfatc1, Nfil3,
Nif3l1, Nmnat3, Nox4, Nr1d1, Nr1d2, Nr1i3, Nrip1, Nupr1, Olr59, Osbpl3, P2ry1, Pck2, Pde4b, Pdlim2, Per1, Per2, Pla2g12a, Plekhm3, Plin2, Pnisr, Poldip3, Ppid, Proser1, Proser2, Prtg,
Ptgis, Ptprf, R3hdm2, Rab33b, Rasgef1b, Rcan2, Retreg1, Rgs16, Rhbdd1, Rnf125, Rora, Rprm, Sack1d, Scd, Scnn1g, Sdc1, Sdcbp2, Sgf29, Sgk1, Sik1, Skil, Slc1a4, Slc24a4, Slc25a10, Slc25a25,
Slc34a2, Slc38a2, Ca1, Slc44a4, Slc6a9, Slc9a5, Snx21, Sox7, Spc25, Srsf1, Srsf6, Ss18, Sult2b1, Tab3, Tent5c, Tff3, Tfrc, Tgm2, Tle1, Tm7sf2, Tmem144, Tmem86a, Tnfaip2, Tom1l2, Tor3a,
Tp53inp1, Trib3, Tsc22d1, Tubb2a, Txnrd3, Uba5, Ubr2, Ugt2b1, Usp2, Vsig10, Wee1, Ykt6, Zbtb20, Zbtb5, Zbtb7a, Zeb2, Zfp189, Zfp354a, Zfp612, Zfp90, Zkscan1
